# allergic contact dermatitis DOID-3042 human GSE6281 sample 927

Organism: Homo sapiens
Source: Enrichr library Disease Perturbations from GEO
Set type: genes differentially expressed in disease samples or models against controls
Resource: http://www.ncbi.nlm.nih.gov/geo/

Up-regulated or higher (255):
ACAP1, ADAM8, ADGRE5, ADIPOQ, ALDH3A1, ALOX15, ALOX5AP, ANGPTL4, ANGPTL8, APOL2, ARHGAP45, ARHGAP9, ARPC1B, BATF, BATF3, BIN2, BIRC3, BMS1P20, BST2, C3, CCL17, CCL18, CCL19, CCL2, CCL21,
CCL22, CCL5, CCL8, CCR1, CCR2, CCR4, CCR5, CCR6, CCR7, CD2, CD27, CD3D, CD3G, CD48, CD52, CD69, CD79A, CD8A, CH25H, CHI3L2, CISH, CLEC10A, COL6A6, CORO1A, COTL1,
CRELD2, CXCL10, CXCL11, CXCL9, CXCR3, CXCR4, CYAT1, CYP11B2, CYP21A2, CYTIP, ERAP2, EVL, FCN1, FKBP11, FUOM, G0S2, GNLY, GPAM, GPAT2, GPR171, GPR183, GPSM3, GPX1, GSG1L, GUSBP11,
GYG2, GZMA, GZMB, GZMK, H2AC19, HCLS1, HYOU1, ICAM1, ICAM2, ICAM3, IFI30, IFI35, IFI6, IGFLR1, IGHA2, IGHG2, IGHM, IGHV3-23, IGHV4-31, IGKC, IGKV1OR2-108, IGKV4-1, IGLL3P, IGLV1-36, IL10RA,
IL19, IL27RA, IL2RG, IL32, IL6, IL7R, IMP4, IRF1, IRF7, ISG15, ISG20, ITGAL, ITK, JAML, JCHAIN, JUNB, KLHDC7B, KRT16, LAPTM5, LCE3D, LCK, LCN2, LEP, LINC01215, LOC100272216,
LOC100288152, LOC100290036, LOC100505497, LOC100505584, LOC100510678, LOC403323, LOC652493, LPL, LRRN3, LTB, LTF, MANF, MAP4K1, MATK, MMP1, MMP12, MMP9, MT1H, MT1HL1, MT1M, MT1X, MT2A, MX1, MYO1F, MYO1G,
MZB1, NAPSB, NFKBIE, NLRC3, NME1, NNMT, NOSIP, NUBP2, ODC1, P2RY8, PCK1, PI3, PIK3CD, PIM2, PLA2G2A, PLAAT4, PLAC8, PLAU, PLEKHO1, PLIN1, PLIN4, POU2AF1, PPAN, PPP1R14A, PPP1R1A,
PRKCQ, PSMB10, PSMB3, PSMB9, PSME2, PTGES, PTPRCAP, RAC2, RASAL3, RASGRP1, RELB, RHOH, RNF151, RPN1, RSAD2, RTEL1, RUNX1-IT1, S100A2, S100A7, S100A8, S100A9, SAA2, SASH3, SCD, SCO2,
SDF2L1, SECTM1, SELE, SELENOM, SELL, SELPLG, SERPINB3, SERPINB4, SIT1, SKAP1, SLAMF1, SLAMF8, SLC20A1, SLC2A14, SLC2A3, SLC2A6, SMG1P3, SOCS3, SOD2, SPNS1, SPOCK2, SPRR2B, SSR4, TAF5LP1, TAP1,
TBC1D10C, TCIRG1, TENT5C, THEMIS2, THY1, TIMP1, TIMP4, TLCD3B, TMC8, TMEM151A, TNFRSF10A, TNFRSF12A, TNFRSF17, TNFSF14, TRAC, TRAJ17, TRBC1, TXNDC5, TYMP, UAP1, UBD, UBE2L6, UGT1A10, UPP1, URB2,
VCAM1, VMP1, WARS1, ZAP70, ZNF593

Down-regulated or lower (345):
FAM162B, ELMOD1, FAR2, ACER1, KBTBD3, HMCN1, ZNF662, IGFL2, LOC653602, CKAP2, TMEM255A, HSPA2, MMRN1, CIART, SLC19A2, EGR3, PANK1, E2F8, LOC728903, COL21A1, ZNF304, ALDH3B2, CYP39A1, THAP10, BEX4,
CPE, RHOBTB1, FIBIN, SH3BGRL2, PIK3C2G, CCN3, FLG2, LOC100132352, SCUBE2, SERTM1, NAP1L3, BEX2, ZNF273, HPGDS, ZNF658, GIPC2, ELOVL4, DEPDC7, RYR1, ACAD8, MAMDC2, LRIG3, HAO2, SERPINB7, LOC100128361,
ANKRA2, FOXD1, SFRP2, LCE2B, EXTL2, F8, PKHD1L1, ANXA3, GRAMD1C, KCNJ5-AS1, FMO3, C1QTNF7, PEAR1, SLC18B1, SERPINB2, ABCA6, LRCH2, PRXL2A, MMP27, SLC44A3, RGS22, ADGRF4, PNLIPRP3, ACSBG1, AQP9,
KCTD9, NNT-AS1, PRSS8, GLT8D2, IGSF10, MAP4K3, OLFML1, PIBF1, RYR3, ADAM1A, LORICRIN, RAPGEF4, ZNF415, EFCAB7, PLPPR4, COMP, SNX16, PNLDC1, BCHE, CDH13, GORAB, CYP4F8, GPR87, MUC15, SPIN4,
DLX3, CAVIN2, SLC22A15, KRT33A, ZNF112, OGN, CORIN, EFHD1, MSMO1, ZNF711, CP, ASPA, CLDN1, IL37, MYO5C, ARHGAP42, RNF39, CPXM1, PRSS12, MICU3, LRRK2, PRTFDC1, IL18, DKK2, PCDHB10,
HSD11B1, SCEL, LOC389834, PTPN20, RASA4, CASP14, RB1CC1, PCDHB14, EPDR1, PDZK1, FHOD3, ITGBL1, GRB14, ZNF818P, CDSN, HOOK1, LOC100288092, APOBEC3B, ENPP5, TMEM68, TSPYL4, GSTT2, SPRR1A, RAB33B, SLC1A6,
SRGAP2C, DLX5, C3orf52, FAM174A, ANLN, MUC7, AWAT1, DNM3OS, LOC100507773, TPX2, ELOVL3, TMCC3, SHTN1, ZNF177, ZNG1F, ABCA12, ABTB3, YOD1, SHROOM2, ALOXE3, TXNDC16, EMX2, TRPC1, LEPR, MAP3K7CL,
ADH1B, APPL2, CPA3, CCNB1, PELI2, PLGLA, VSIG10L, CRISP3, COLEC12, MORC3, PON3, ZMAT1, DHRS9, DEMA1, FKTN, HS3ST2, RNASE7, MAB21L3, FAT4, SPRR4, DHRS11, HPGD, CNTN3, BUB1B, LOC100507376,
SLC6A9, CLCA4, LINC01305, ATP6V1C2, SHPRH, LOC100506761, ANKRD36, IRX5, FBLN7, OMD, ASPRV1, NR1D2, LY6G6C, PCOTH, KRTAP2-2, JMY, TMEM100, NIPSNAP3A, PGRMC2, SPAG1, ALOX15B, POSTN, LINC01003, LOC100506748, LNX1,
ANGPTL1, RAD51L3-RFFL, DLK1, SERPINA12, CYYR1, SGMS1, MCOLN3, RERG, FMO1, AGTR1, LOC286052, LVRN, HACE1, ALOX12, CTSV, GMNN, STARD9, FADS1, RERGL, HSDL2, FLG, LOC100507100, HYAL1, KRT10-AS1, LOC100509635,
PLGLB2, ATG14, FABP7, SCAPER, LOC100130476, RNF128, ZDHHC23, STMN2, AMN1, CLDN8, TNFRSF19, KRT77, BTC, KRT31, FLVCR1, LINC00960, ZDHHC11, EN1, DIRAS3, TTC7B, C5orf46, RAD51AP1, TMEM237, PPP1R13L, KRT79,
MFSD6, KCTD3, TMPRSS11E, FAP, NRBP2, HSD3B1, ACSF2, TTC8, PBK, ATP6V0A4, LOC100507455, TLCD4, KRTAP1-1, SLC46A2, RUMY4, PIP4P2, KRTAP9-8, SHISA2, PLA2G4A, PRC1, PTER, CCL14, ENDOU, TMEM178A, TCEAL4,
LOC285147, MASTL, IMPACT, KRT75, AADACL2, PM20D1, KLF4, GPR34, KLK6, SLITRK4, SLC25A43, ECRG4, LYPLA1, XG, CRISPLD1, TRAM1L1, SOAT1, PEX7, PDK4, LOC100287497, KRT85, TMEM254, GXYLT2, ZBTB16, EML1,
TTC32, SLITRK6, ZNF750, POF1B, NR4A2, LOC100506725, HSD11B2, ZNF521, SUSD5, ANKRD29, TCEAL7, GNAI1, KRT25, DSC1, KRTAP1-5, PNMA8A, CDHR1, PLGLB1, KRTAP3-3, SRD5A1

Study: GSE6281
